CPC006 MDST8 6H-tyrphostin ag 1478-56.78
Homo sapiens, Enrichr library LINCS L1000 Chem Pert

Set type: genes differentially expressed after treatment with a drug or compound
Resource: https://clue.io/

Up-regulated or higher (87):
CEP83, CFH, XPO7, PTGDR, ASRGL1, CCDC144A, MAIP1, STXBP2, CYP2W1, IMPDH1, ASS1, FSCN1, COL8A2, CDKL1, ARID5A, INTS3, ATP6V0C, PRKAG2, CRB1, FBN1, SDHAF3, C2CD5, ERVMER34-1, CD40, CROCC,
FBXL12, DAAM2, CSHL1, HSPB1, UBQLN2, HK1, MNAT1, ADCY2, RBM15B, DNMT3L, GDI2, POLE2, RADX, CDH3, VCL, BUB1, CCT8L2, HSD17B11, CTF1, DCAF10, ANP32A, ATP6AP2, PSMB10, GRID2, ATP2A3,
C5, C1orf54, PLS1, GZMA, GYS1, DOCK9, CBLL1, TFPI, ALDH4A1, CCZ1, HESX1, ADH5, ACKR4, ADAM10, PPP2R5A, CYP2J2, BLOC1S1, REX1BD, SSBP2, AKR1C2, CORIN, ASTE1, GABRP, VWA7, BTF3P11,
TRIM13, ACTN2, TNFRSF11B, CALM1, ANK2, CLBA1, CAV2, SLC27A3, FER, CCL25, HERC6, GREM2

Down-regulated or lower (127):
- COPS7B (COP9 signalosome subunit 7B)
- DKC1 (dyskerin pseudouridine synthase 1)
- ANKMY1 (ankyrin repeat and MYND domain containing 1)
- REEP4 (receptor accessory protein 4)
- BRCA2 (BRCA2 DNA repair associated)
- SLC30A3 (solute carrier family 30 member 3)
- DIPK2B (divergent protein kinase domain 2B)
- DYRK2 (dual specificity tyrosine phosphorylation regulated kinase 2)
- HSPH1 (heat shock protein family H (Hsp110) member 1)
- PRAMEF12 (PRAME family member 12)
- CR2 (complement C3d receptor 2)
- NOTCH1 (notch receptor 1)
- DBI (diazepam binding inhibitor, acyl-CoA binding protein)
- CBFA2T2 (CBFA2/RUNX1 partner transcriptional co-repressor 2)
- TEAD3 (TEA domain transcription factor 3)
- KIR3DL1 (killer cell immunoglobulin like receptor, three Ig domains and long cytoplasmic tail 1)
- CYLD (CYLD lysine 63 deubiquitinase)
- KCNA6 (potassium voltage-gated channel subfamily A member 6)
- LOC1720
- CD300A (CD300a molecule)
- PKLR (pyruvate kinase L/R)
- CHPF2 (chondroitin polymerizing factor 2)
- DDX4 (DEAD-box helicase 4)
- NALF2 (NALCN channel auxiliary factor 2)
- NR3C1 (nuclear receptor subfamily 3 group C member 1)
- API5 (apoptosis inhibitor 5)
- NAXD (NAD(P)HX dehydratase)
- DCAF6 (DDB1 and CUL4 associated factor 6)
- HSPG2 (heparan sulfate proteoglycan 2)
- CLTA (clathrin light chain A)
- SATB1 (SATB homeobox 1)
- NPEPL1 (aminopeptidase like 1)
- NPAS1 (neuronal PAS domain protein 1)
- IDUA (alpha-L-iduronidase)
- FOXN1 (forkhead box N1)
- BRWD1 (bromodomain and WD repeat domain containing 1)
- MRPL24 (mitochondrial ribosomal protein L24)
- DNPH1 (2'-deoxynucleoside 5'-phosphate N-hydrolase 1)
- CMAS (cytidine monophosphate N-acetylneuraminic acid synthetase)
- CCL18 (C-C motif chemokine ligand 18)
- HNRNPH2 (heterogeneous nuclear ribonucleoprotein H2)
- PPP2R5B (protein phosphatase 2 regulatory subunit B'beta)
- XBP1 (X-box binding protein 1)
- RAB31 (RAB31, member RAS oncogene family)
- ALDH9A1 (aldehyde dehydrogenase 9 family member A1)
- ITIH4 (inter-alpha-trypsin inhibitor heavy chain 4)
- ELAVL4 (ELAV like RNA binding protein 4)
- HSP90B1 (heat shock protein 90 beta family member 1)
- TBC1D9 (TBC1 domain family member 9)
- CUL9 (cullin 9)
- FN1 (fibronectin 1)
- ALDH3A2 (aldehyde dehydrogenase 3 family member A2)
- PRAMEF11 (PRAME family member 11)
- CROCCP3 (CROCC pseudogene 3)
- NOP14-AS1 (NOP14 antisense RNA 1)
- ANO10 (anoctamin 10)
- DNAJC1 (DnaJ heat shock protein family (Hsp40) member C1)
- ITCH (itchy E3 ubiquitin protein ligase)
- COL11A2 (collagen type XI alpha 2 chain)
- ITM2B (integral membrane protein 2B)
- CADM4 (cell adhesion molecule 4)
- PDE4DIP (phosphodiesterase 4D interacting protein)
- TBPL1 (TATA-box binding protein like 1)
- NR5A2 (nuclear receptor subfamily 5 group A member 2)
- CD164 (CD164 molecule)
- RREB1 (ras responsive element binding protein 1)
- NCK2 (NCK adaptor protein 2)
- KCNK15 (potassium two pore domain channel subfamily K member 15)
- SFI1 (SFI1 centrin binding protein)
- BATF (basic leucine zipper ATF-like transcription factor)
- CAPRIN1 (cell cycle associated protein 1)
- PI3 (peptidase inhibitor 3)
- CASP1 (caspase 1)
- GINS2 (GINS complex subunit 2)
- DPY19L2P2 (DPY19L2 pseudogene 2)
- CDK7 (cyclin dependent kinase 7)
- CCDC40 (coiled-coil domain 40 molecular ruler complex subunit)
- COPS8 (COP9 signalosome subunit 8)
- EML3 (EMAP like 3)
- YRDC (yrdC N6-threonylcarbamoyltransferase domain containing)
- TADA3 (transcriptional adaptor 3)
- ATP5MJ (ATP synthase membrane subunit j)
- HOXB8 (homeobox B8)
- BDH2 (3-hydroxybutyrate dehydrogenase 2)
- COIL (coilin)
- ATP5MG (ATP synthase membrane subunit g)
- CXCR5 (C-X-C motif chemokine receptor 5)
- COL10A1 (collagen type X alpha 1 chain)
- TMEM63A (transmembrane protein 63A)
- BSPRY (B-box and SPRY domain containing)
- KAZALD1 (Kazal type serine peptidase inhibitor domain 1)
- CLEC1B (C-type lectin domain family 1 member B)
- NTRK2 (neurotrophic receptor tyrosine kinase 2)
- ALDOA (aldolase, fructose-bisphosphate A)
- MELK (maternal embryonic leucine zipper kinase)
- BMP3 (bone morphogenetic protein 3)
- ALDH3A1 (aldehyde dehydrogenase 3 family member A1)
- FKBP1A (FKBP prolyl isomerase 1A)
- TAPBPL (TAP binding protein like)
- PTPRC (protein tyrosine phosphatase receptor type C)
- KNOP1 (lysine rich nucleolar protein 1)
- DCPS (decapping enzyme, scavenger)
- CCDC33 (coiled-coil domain containing 33)
- IGF1R (insulin like growth factor 1 receptor)
- TFEB (transcription factor EB)
- IL13RA1 (interleukin 13 receptor subunit alpha 1)
- TXNRD1 (thioredoxin reductase 1)
- HNRNPH3 (heterogeneous nuclear ribonucleoprotein H3)
- C14orf93 (chromosome 14 open reading frame 93)
- ATF1 (activating transcription factor 1)
- AP1S1 (adaptor related protein complex 1 subunit sigma 1)
- BTD (biotinidase)
- NR3C2 (nuclear receptor subfamily 3 group C member 2)
- ANKRA2 (ankyrin repeat family A member 2)
- CSN2 (casein beta)
- ADAMTS7 (ADAM metallopeptidase with thrombospondin type 1 motif 7)
- NRF1 (nuclear respiratory factor 1)
- FKBP14 (FKBP prolyl isomerase 14)
- BHLHE40 (basic helix-loop-helix family member e40)
- AJAP1 (adherens junctions associated protein 1)
- DCP1A (decapping mRNA 1A)
- APOOL (apolipoprotein O like)
- ALX3 (ALX homeobox 3)
- ASB8 (ankyrin repeat and SOCS box containing 8)
- IL16 (interleukin 16)
- AMACR (alpha-methylacyl-CoA racemase)
- PYY (peptide YY)
